Bifonazole
Homo sapiens, Enrichr library LINCS L1000 Chem Pert Consensus Sigs

Set type: genes differentially expressed after treatment with a drug or compound
Resource: https://maayanlab.cloud/sigcom-lincs/#/Download

Up-regulated or higher (246):
ABHD3 ACSL3 ACTL6A ADH1B AEBP1 AKT1 ALCAM ALDH1A3 ALDH2 ALDH3A1 ALDH3A2 ALDH5A1 AMIGO2 ANKRD10 ANXA4 APIP APOC1 AQP3 ARNT2 ASAH1 ASNS ASPH ASPN ATXN10 BANK1
BCL11A BEX1 BLNK BTG2 C1R CADM1 CARS2 CCL17 CCL19 CCN2 CCNB1 CD27 CD40 CD44 CD52 CD79A CD79B CD82 CD99 CDC20 CDK14 CEACAM6 CELSR1 CFB CFH
CHN1 CHRNA3 CIAO3 CNN2 CNN3 COCH COL5A2 COL8A2 COMP CPA3 CRIP1 CSGALNACT1 CSTA CTSH CYB5A CYP1B1 CYP4B1 DCLK1 DEPTOR DMBT1 DNAJA3 DPYSL2 DPYSL3 DSE ECT2
EGFL6 EHBP1 EHF ELK3 ENPP2 EPB41L4B ESD EVL FABP4 FBLN1 FDPS FGFR2 FGG FIS1 FKBP4 FMO3 FOXN3 FST FTH1 FXR1 FXYD3 G0S2 G3BP1 GALNT12 GALNT7
GATM GCHFR GDPD5 GLS GNAS GOLM1 GPNMB GPRC5A GREM1 GSAP GTF3A GYG2 HLA-DMB HLA-DOB HMGCS1 HSPA4 HSPH1 ID1 IDO1 IFI16 IL11RA IL6 INA INHBA IPO13
ISG20 ITGB1BP1 ITPR1 JCHAIN KCNS3 KRT81 LBH LEF1 LITAF LOX LRRC15 LTBP1 LTBP2 LTF LUM LXN MAOA MAP4K4 MAPKAPK3 MCUB MELK MFF MICAL2 MLPH MMP11
MOCOS MS4A1 MSMB MYOC NAXD NELL2 NME3 NPDC1 NTS NUPR1 NVL OSBPL10 PAPSS1 PAX5 PDGFC PDIA4 PIGB PIK3CA PIK3IP1 PJA1 PLA2G4A PLAAT4 PLXNB2 POLR2I POU2AF1
PPOX PPP2R5C PPP3CA PRKACB PRSS8 PTGIS PTPRK RAB13 RAB38 RBM34 RFNG RFX5 RGS13 RNH1 SCD SCGB1A1 SDC1 SEMA3C SH3BGRL SHC1 SLC7A8 SLCO4A1 SLPI SNAP25 SOCS1
SOX9 SPP1 SQLE SREBF1 SSBP2 ST6GAL1 STK39 SYT1 TBC1D16 TBC1D9 TCEA1 TCF12 TESK1 TFRC TGFA TGFBI TGM2 THAP11 THY1 TIMM9 TM4SF4 TM7SF2 TMC5 TMC6 TMEM204
TNFAIP8 TNS3 TPD52 TPSAB1 TPSB2 TRANK1 TRIB2 TRIB3 TSPAN1 UAP1 UGP2 UNC50 USP13 VOPP1 VPREB3 VTCN1 WDR45 YBX3 ZFAND1 ZNF395 ZNF532

Down-regulated or lower (245):
ABCB1, ABCG2, ACAA2, ACLY, ADA2, ADAP2, ADGRF5, AHI1, AHR, ALDH8A1, AMOTL2, AOC1, APBB2, AREG, ARHGDIB, ASCL1, ASPA, ASRGL1, ATG3, ATP1A2, ATP1B3, ATP8B1, BAG3, BAMBI, BIN1,
BPGM, BRINP3, C5AR1, CASP2, CCDC86, CCNB2, CCR1, CD14, CD163, CD38, CD69, CDA, CDH2, CDKN2A, CELF2, CGA, CLEC11A, CLU, CMC2, CNR1, COL9A3, CRY1, CXADR, CXCL1, CXCL14,
CXCL5, CXCL6, CXCL8, CYBA, CYP1A1, CYP3A5, DAAM1, DAB2, DCUN1D4, DDX21, DHRS2, DLD, DLK1, DMD, DNM1L, DNMBP, DSG1, E2F2, EFNB2, EIF1, EMX2, F2R, F2RL1, FAM107A, FAR2,
FASTKD5, FBXW12, FCGBP, FCGR3B, FCN1, FERMT1, FGFR3, FHL1, GLDC, GLUL, GNA13, GNAI1, GPM6A, GPM6B, GSTA4, HAUS2, HBB, HCLS1, HERC5, HIP1, HIPK3, HLA-B, HLA-C, HLA-F, HPSE,
HSPB8, IFI27, IFI44, IFI44L, IFI6, IFIT1, IGF1, IGFBP2, IMPA2, ISG15, JUP, KAZN, KIAA0232, KLF4, KLF6, KLHL21, KLK11, KLK6, KPNA2, KRT1, LAPTM4B, LCN2, LGALS3, LGR5, LRP4,
LY6D, MAFB, MAL, MAST2, MATN2, MBOAT7, ME1, MFAP3L, MGLL, MMP3, MSX1, MT1E, MUC16, MUC2, MYO6, NAMPT, NDRG1, NFAT5, NID2, NOD2, NOTCH2NLA, NPIPB3, NPR3, NRCAM, NRIP3,
OLIG2, OPTN, OXTR, PAEP, PCDH9, PEG3, PELI1, PFKL, PGAM1, PI3, PITRM1, PLEKHM1, PLIN2, PMP2, PPM1D, PPP2R2B, PROM1, PRR11, PRR5L, PTGER2, PTPRE, PTTG1IP, PTX3, QKI, RBBP8,
RGS1, RGS2, RHOB, RHOBTB3, RLF, RNASET2, RPP38, RUNDC3B, S100A10, S100A12, S100A9, S100B, S100P, SCAF4, SCRG1, SELE, SFPQ, SHCBP1, SIRT3, SMPDL3A, SNCA, SORBS3, SOX10, SOX17, SPINK2,
SPON1, SRGN, SRPX, STK10, STX3, SUMO3, SUSD5, SYNJ1, SYNM, TACC1, TACSTD2, TARBP1, TENT5A, TFAP2C, TGFBR2, TGFBR3, THBS1, TIMM22, TIMP4, TKTL1, TLR4, TNFRSF10D, TNFRSF1B, TPI1, TPTE,
TRIM36, TSPAN12, TTC39A, TUBB, TUFT1, TXNIP, TYRP1, U2AF1, VAMP3, VNN1, VPREB1, VPS35, WDR1, XPO7, ZBTB20, ZEB2, ZNF160, ZNF611, ZNF721, ZW10
